Organism: Homo sapiens
Source: BioGRID ORCS
Library: Human CRISPR Library v.1.1 (CRISPRn, knockout, Cas9)
Format: Pool, negative selection
Genes scored: 17995
Analysis: BAGEL
Hit criterion: Score.1 (Bayes Factor) > 0.0
Study: Behan FM (2019), PMID 30971826

Hits (1837):
FTH1, SEC61G, INCENP, CCT4, IGBP1, DDX47, RPS28, RPS23, RPS21, RPS20, RPS19, RPS18, RPS16, RPS15A, RPS15, RPS14, RPS12, RPLP0, RPL8, RPL7A, RPL5, RPL38, RPL37A, RPL36, RPL34,
RPL31, RPL30, RPL3, RPL24, RPL23A, RPL23, RPL21, RPL19, RPL18A, RPL17, RPL15, RPL13, RPL12, RPL11, RPAP1, RPA3, RPA1, RGPD6, RFC5, RCC1, RBX1, RANGAP1, RAN, RAD51, PUF60,
PSMD11, PSMC4, PSMC3, PSMB6, PSMB3, PSMA7, PSMA6, PSMA5, PSMA3, PSMA2, PRPF38A, PRPF19, PPWD1, PPIL2, POLR3B, POLR3A, POLR2K, POLR2G, POLR2F, POLR2E, POLR2C, POLR2B, POLR2A, POLD1, PLK1,
PHF5A, PHB2, PHB1, PDPK1, PCNA, PAFAH1B1, ORC6, NUTF2, NUP93, NSF, NPIPA5, SNU13, NEDD1, NCBP2, NCBP1, NCAPG2, NCAPG, NARS1, CIAO3, MED6, MED20, MED11, MARS1, MAD2L1, LSM7,
LSM5, LSM3, LSM2, LRR1, KIF23, KIF11, KAT8, KANSL2, ISY1, IPO13, INTS9, IARS1, HSPA9, HMGCS1, HJURP, H2BC15, H2BC9, H2BC7, H2BC3, HEATR1, GTPBP4, GTF2B, GSPT1, GMPPB, GINS2,
GINS1, FAU, FARSB, FAM86B1, ESPL1, ERH, ERCC3, EIF3F, EIF2S3, EIF2B2, EEF1A1, DTL, DHDDS, DBR1, DARS1, CSE1L, CRNKL1, COPB2, CKAP5, CHMP6, CHMP4B, CHMP2A, CENPK, CDT1, CDK1,
CDC7, CDC37, CDC27, CCT3, CCNK, CCNA2, BIRC5, BCL2L2-PABPN1, BANF1, AURKB, ATP6V0C, ARL2, ARF4, ANAPC10, ALG1L1P, ALDOA, ACTR10, ACTL6A, ABCE1, AARS1, YRDC, YARS1, XRCC6, XAB2, WEE1,
WDR73, WDR43, WDR33, VPS28, VPS25, VCP, VARS1, UBTF, UBL5, UBE2I, UBA52, U2AF1, TXNL4B, POLR1F, TUBGCP4, TUBA1B, TSG101, TRAPPC3, TOP2A, THOC2, TCP1, ELOC, TBL3, TANGO6, SUPT5H,
SUPT16H, SS18L2, SRSF3, SRSF2, SRP54, SRP19, SPC25, SPC24, SNRPG, SNRPF, SNRPE, SNRPD3, SNRPD1, SNRPA1, SNRNP25, SMU1, SMC4, SLU7, PRELID3B, SF3B5, SF3B3, SF3B6, SF1, SEC61A1, SEC13,
SARS1, SACM1L, RUVBL2, RTF2, RSL24D1, RRN3, RRM1, RPSA, RPS8, RPS7, RPS3, RPS29, SOD1, PSMB2, CDK9, CCT8, NUP85, GINS4, EPRS1, DAD1, EIF3B, MED31, SKA1, ELOB, EIF4A1,
TRNT1, EEF2, SNRPD2, USP5, SF3A3, GGPS1, DNM2, NUBP1, RPS11, POLR2D, GPN2, HAUS1, TOP3A, SART3, UFD1, MED22, SUPT6H, MCM7, CPSF3, CDC23, ALG2, GNL2, TAF6, SNW1, NPLOC4,
NCAPD2, HNRNPK, EIF4A3, TONSL, AATF, FCF1, RPLP1, SRBD1, NOP56, FDX2, CTDP1, ATR, MED14, CTCF, CDC16, NAPA, RBMX, MED4, ABCB7, ALG11, TTC27, DDX56, ECD, EIF3A, TSR1,
UXT, KIN, EIF2B4, CLP1, BUD31, DDB1, HAUS7, COPG1, RPL27A, MFAP1, MDN1, CIAO2B, DYNC1I2, SNRNP200, RPS5, KARS1, SPDL1, PPP1R12A, HCFC1, BRF2, TRMT112, CARS1, TUBGCP3, PFDN6, CHEK1,
EXOSC6, RPL6, LTO1, UPF2, PCID2, EIF2B5, POLR2H, MAT2A, INTS2, POLR2L, WDR75, POLA2, ANAPC1, ISCU, INTS11, ZCCHC9, TTC1, TOPBP1, PRPF8, GPN1, USP39, EIF3I, DHX9, EIF3D, QARS1,
SNAPC1, NOP58, NUF2, NAT10, PRELID1, POP5, DHX37, ISY1-RAB43, SAE1, ATP6V0D1, SF3B2, DIMT1, RSL1D1, CENPA, TAF1, NIFK, GAPDH, PHAX, HAUS3, UTP15, ZNHIT2, DTYMK, PRPF4, UTP4, NEDD8,
RPL7, RPL32, TBCB, SEH1L, KRR1, PSMB4, SNRNP27, CPSF2, RPL36A, COPB1, GTF3C1, DDX49, AQR, NIP7, SMC5, HAUS5, TSLIG1, NUS1, MZT1, MCM2, ATP6V1B2, GPKOW, RPA2, MAK16, WDHD1,
PSMD3, PPIL4, HNRNPL, ANKLE2, SLC7A6OS, RRP7A, NCAPH2, DHX35, RPS27A, RPL26, GTF2E1, COPZ1, TIMM9, OGT, RPLP2, ILF3, EXOSC2, MTREX, INTS6, MYC, GTF2E2, ACTR2, POLR3H, HMGCR, PNN,
CENPE, NAA15, DMAP1, SPOUT1, CENPW, SMC2, RPF2, WDR3, KIF18A, TFIP11, CDC45, SNAP23, TBCA, NAA38, IMP4, SDE2, EIF3CL, THOC5, MED27, CSTF3, PRIM1, RRP9, RFC4, BRF1, PSMD6,
TRAPPC8, NUP155, HAUS4, LSM4, RPL10A, DDX41, PLK4, SNAPC4, RPP38, TSR2, ALG1, PSMB5, MED28, CENPM, TICRR, RNPC3, TUT1, GNL3, MT1E, PRC1, BYSL, PWP2, BCAS2, TERF1, BUB3,
NRDE2, POLD2, CCDC59, PCF11, PPIE, MED30, CDC5L, ZPR1, NKAP, TBCD, DDX18, NSL1, LTV1, SAP30BP, TELO2, SRSF7, DDX20, AAMP, DDX21, PAM16, NUP133, ANAPC2, TRMT5, SEM1, TUBB,
MCM3AP, INTS5, CDC20, NOL6, UBIAD1, PLRG1, RACK1, EXOSC4, LAS1L, PMF1, TRAPPC1, BUD23, EIF2B3, PSMG4, INTS8, SNAPC2, RACGAP1, GTF2A2, OSGEP, EIF5A, RCL1, SRF, RPS2, CHAF1B, PES1,
NOPCHAP1, KANSL3, ZBTB35, MCM5, GEMIN5, ATP6V1E1, DDX54, CACTIN, TUBGCP2, GTF3C2, PDCD7, SCFD1, RAC1, SNAPC3, DHX15, ABT1, POLD3, TP53RK, TTI1, MLST8, XRCC5, CFAP298, LCE1E, WDR18, LUC7L3,
GNB1L, NLE1, YJU2B, PIK3CB, SYF2, USPL1, RAD51C, EFTUD2, GTF2H3, MED18, MED21, GTF3C5, SNRNP35, NCAPH, ISG20L2, PCBP1, ANAPC5, HARS1, PGGT1B, NELFCD, RBBP8, NGDN, DCTN6, NOP16, UPF1,
RPS24, PMPCA, SYMPK, PSMD2, CSNK1A1, MASTL, ELL, PSMG3, CHCHD4, TBC1D3F, DKC1, WDR70, FBL, PRPF38B, CTAGE9, SF3B4, CENPT, TUBGCP6, PREB, ERVW-1, POLR3E, TNPO3, RHEB, GABPA, XPO1,
AFG3L2, CDC26, RICTOR, POLR3K, PMF1-BGLAP, GRPEL1, SSU72, RBM17, KRTAP5-10, UBA1, RRS1, TRAPPC2, UTP6, ACTB, ELP4, TLK2, LAMTOR3, MAGOH, SNF8, COPA, EIF6, RPTOR, RRP12, COPS6, DGCR8,
MTOR, YJU2, PKMYT1, POLR1B, PABPN1, RPL22, DCTN3, CTR9, EXOSC9, NPAT, CIAPIN1, RNGTT, SAMM50, ALYREF, CDC123, ELAC2, RBBP4, NELFB, WNK1, CDC42, XRCC3, USP36, GBF1, SMC6, THOC3,
SMC1A, POLR3F, DUT, TINF2, SPRTN, RARS1, DHX8, NUCLEOLIN, XRN2, RPS13, RPL18, SKP2, POLE, CRCP, CLSPN, POLR1C, PRPF40A, CHORDC1, PDRG1, MED17, RPP30, ECT2, E2F3, CCNH, PPIAL4G,
INTS7, SGO1, COPS5, HMGN5, SNRPB, SKP1, NUP160, CLNS1A, ZWINT, PRAMEF6, PLGLB2, CCT6A, BMS1, UTP20, RPL35A, RPL14, SMC3, EXOSC7, CWC22, GAK, PRMT1, RPL35, SPCS3, MEPCE, ACTR3,
GUK1, TUBGCP5, MVK, PSMB1, MCL1, EIF4G1, THOC1, GEMIN8, U2SURP, WDR1, RPL13A, TRAPPC5, EIF3C, NUP205, VPS37A, NOP14, TFDP1, PPA1, UTP25, TMEM258, UTP11, FNTA, TPRKB, DCTN2, YBX1,
KIF20A, RNF113A, MCM6, NVL, RRM2, CTU1, ORC1, URI1, DDX52, PSMB7, LARS1, TXNL4A, TTK, SF3A2, RPS9, RIOK2, RABGGTB, PSMD14, NUDT21, NUDC, INTS4, IMP3, HAUS2, FARSA, EIF1AD,
DHX16, DDX10, CENPN, CCT2, ANAPC4, CDK11A, NOB1, NDC80, CDCA5, EIF2B1, CCT7, EIF1AX, ZNF141, PSMC1, CENPC, WARS1, UBB, EXOSC3, SPCS2, AURKA, DDX24, RPL27, EIF5B, EIF2S1, DDOST,
EIF2S2, GTF2A1, RBM39, GPATCH1, PNO1, KCMF1, CDC73, BOP1, CDK7, FBXW11, GTF3C4, U2AF2, TRAPPC11, RBBP5, UBA2, KPNB1, COPE, POLR3C, THAP1, NOL9, HNRNPC, HINFP, MTBP, UBAP1, H2BC4,
RBBP6, CPSF1, LYRM4, SF3B1, CIAO1, NOL10, CHAF1A, PSMD7, USP8, UBE2N, WBP11, RBM25, CEP192, SDAD1, RBM19, RFC3, NELFA, POLA1, YKT6, HTATSF1, DONSON, DYNC1H1, NOP2, MMS22L, SART1,
BRIX1, DPH3, TARS1, ARPC4, ESS2, NFS1, ELMO2, PFDN2, RAE1, SSRP1, POLR2I, MARK2, PPP1R7, GPS1, DHX38, MCRS1, WDR25, WDR36, NRBP1, NUP62, POP1, GEMIN7, CHMP7, ITGAV, UTP18,
RFC2, RABGGTA, LYRM7, RMP64, GARS1, PSMD13, RPL7L1, ZBTB11, EEF1G, ELP1, RUVBL1, PPP1CB, ETF1, DSN1, GTF3A, DNTTIP2, SRCAP, CMPK1, DNAJC17, ZC3H8, DNAAF10, YAE1, NCAPD3, CDC6, SENP6,
TUBA1C, RBM8A, SLC25A3, FBXO5, BARD1, EIF5, SRSF1, RPP14, NUP214, SF3A1, ICE1, EXOC3, RPS19BP1, UBE2L3, SRFBP1, TADA2A, PPP1R2, RIOK1, UBE2S, ZNF207, LONP1, ELP3, ZNF574, SRPRA, SBNO1,
TEX10, GTF3C3, 729574, MIS18BP1, ORC5, CHD8, NFYC, USP37, CENPI, AHCTF1, TSEN2, ZNF335, MED26, H3C13, CEP55, ORC4, PAK1IP1, CRKL, ZRSR2, PSMA4, FAM32A, RTCB, PTTG1, SMNDC1, TIMM44,
ZNG1C, NRF1, KANSL1, PSMD1, SKA3, GTF2H1, TIMELESS, SUPT4H1, MPHOSPH10, HGS, CDC40, PKM, SMG1, UBA6, PTK2, NOM1, SMARCA5, ZNF830, PSMD12, WWTR1, NUMA1, RPS4X, THG1L, NOL7, H2BC11,
BRAT1, TRIM49D1, SYS1, RPAP2, OSBP, SNRNP70, RAPGEF1, CENPL, TTI2, DDX39B, CRCT1, VCY, NUBP2, GTF2F2, AKIRIN2, TXN, KNL1, PRPF18, UQCRH, CCDC174, TAF7, NOP53, MMS19, PDCL, COPS8,
PAXBP1, NOP9, LIN52, LSM6, RAD17, CTNNBL1, NOC4L, NMD3, GTF2F1, PSMC6, NSA2, VIRMA, HAUS8, NCKAP1, TPR, WDR12, MED7, XRN1, SRSF11, RPS10, LSM11, PRPF6, EXOSC8, ATP1A1, ERCC2,
ARPC2, SON, CSNK2B, SRRT, INTS15, DCTN5, CUL2, THOC7, BCCIP, DDX51, CAPZB, MCM4, SRP68, DYNLRB1, NDOR1, WDR77, SEC61B, POP7, SHQ1, COPS2, NUP50, EIF3E, GOLGA6A, SETD1A, TRRAP,
RPS6, RNF103-CHMP3, PSMA1, EIF4E, XRCC2, MFN2, GINS3, EDC4, HMGA1, SFPQ, YTHDC1, URM1, ATP2A2, ATP6V1D, TUBG1, SBDS, NOC2L, DNAJA3, MAX, ALG14, RINT1, TAF1A, TAF1C, PABPC1, TAF8,
LCE2A, RPAP3, OGDH, MATR3, SDHC, SSB, PLEKHM1, GMPS, SREK1IP1, TFAP2A, CCT5, BRAF, KRTAP9-4, RNMT, MAPK1, MRGBP, THAP5, LDHA, ZMAT5, DAP3, UTP14A, RNF20, RBMX2, MYH9, SEC62,
CDCA8, LSG1, NSMCE2, MVD, POP4, ATP5F1A, CCDC12, RPP21, RHOA, BANP, MCM10, NAA30, GEMIN4, RNPS1, PA2G4, NUDT4, SRP72, ACTR6, SAP18, GGTLC2, TMEM242, AP1S2, RPL28, ACLY, WBP1,
INTS12, GAGE12H, CHERP, UPK3BL1, KIF4A, POLR3D, MOB4, TAF10, ENY2, ELP2, CRK, HAUS6, ATRIP, SURF6, EIF1, CCDC86, ATP6AP1, BORA, SKIC8, INTS3, DDX59, SMARCB1, H2AC16, BAP1, NSMCE4A,
TAF5, PDCD11, MRPL34, NUDCD3, RBMXL1, MOCS3, SMG5, METAP2, EXOSC5, HYPK, EBNA1BP2, NUFIP1, PCYT1A, VEZT, DDX46, TAF12, PGAM4, PPP1CA, MT1B, LENG8, ZNHIT6, RPL36AL, MCM3, CWF19L2, VHL,
PISD, GPN3, CNOT1, COX7B, SUGP1, ATP6V0B, SLC39A7, KRTAP5-6, NUP54, CCNB1, IFITM3, COXFA4, RAD1, EIF3J, RBM42, LAMTOR1, C9orf78, ANAPC15, NAA50, ZBTB17, ASH2L, GTF2H2C, ALG10B, DROSHA, LCE1F,
FSAF1, HSP90B1, ATP5MG, ATXN10, TEAD1, YPEL5, TMA16, PRAMEF5, ZNF143, DDX27, CHD4, FDXR, LCE1A, PNISR, H2AC17, MAP3K7, RPS6KB1, VPS13D, RNF168, SEC63, TOP1, WDR5, NOP10, MRPS21, ACTR8,
PRPF31, VPS29, TOMM22, BCLAF1, ATP6V1G1, RPF1, RNF4, EIF3M, UFC1, BUB1B, EEF1B2, STX18, KRTAP5-11, POMP, TPI1, ZNG1A, KRTAP21-1, H3-4, SUGT1, SCD, BRD4, LAGE3, PRMT5, RBM48, RANBP2,
NHP2, PRPF3, CTU2, PRAC1, SMARCE1, TAF1B, TMEM183A, TGS1, PEA15, DDX11, NUP98, POLR1A, NDUFAB1, CHMP5, PPP2R1A, SRP9, MICOS10, NFYB, OIP5, PGAM1, MRPL10, BACC1, GNAQ, ARMC7, CENATAC,
DHFR2, LAMTOR2, ATP6V1C1, ALG6, TOMM40, FIP1L1, EIF5AL1, YWHAE, NDUFB9, CEBPZ, AMD1, UBR4, NHLRC2, RPN2, WTAP, MRPL42, ACACA, AFG2B, ZCRB1, RBM22, HNRNPH1, RRP15, TMA7, RASA4B, HIGD1A,
PSMD8, ESCO2, ATP5F1D, GRWD1, ESF1, RAD51B, BAK1, SSX2, ZFX, ZZZ3, NOL8, BAZ1B, PTMA, ADH5, WFDC9, MAPKAP1, DSCR4, GOSR2, KRTAP9-2, ATP6V1H, RPL4, HDAC3, RMI1, TRIAP1, DEXI,
INO80B, TPX2, RPN1, RMP24, NPM1, NSMCE3, SCGB1C1, PCBP2, GAR1, ARGLU1, DNAJA1, YES1, RFC1, BUD13, C1D, SIN3A, TIMM22, INTS10, HSP90AA1, TIMM10, DEFB129, NOL12, ASCC3, DOHH, GEMIN6,
TCEAL7, MIS18A, RHOQ, PIK3R4, KAT5, STRAP, PPRC1, ING3, ELOF1, MED10, STAM, WDR82, TAF2, URB1, IGLON5, SRSF6, SPRR2G, LUZP6, CPSF6, APEX2, DPAGT1, YEATS2, MRPL58, NDUFB3, RAMAC,
EIF4B, HSCB, ATP6AP2, ADAT3, UBE2NL, AKR1B15, DDX23, DIS3, E4F1, POTEJ, ARFRP1, GFER, PLA2G10, XAGE3, TRAIP, POLE2, PDAP1, NSMCE1, COG3, MIS12, TTC19, MRPS14, AFG2A, NUP88, ARCN1,
CDK2, ACTR1A, COX17, NELFE, SKA2, UBA5, HNRNPU, SPDYE1, ABCF1, PPP1R8, ABRAXAS1, GEMIN2, IFNL2, SASS6, RPL10, LCE2D, LCE2C, DR1, WDR24, PFN1, LCE2B, PRDX3, FKBP1A, MRPL36, RRP36,
EWSR1, POLR2M, ZNF486, CENPU, FOXM1, BPTF, DCTN1, ARHGEF35, TTF1, ANLN, ARIH1, GPI, NFE2L3, BCAR3, CDK12, SPAG5, SLBP, PSMD4, RFT1, TRAM1L1, CRIPTO, PALB2, EBPL, MTAP, VMP1,
PMPCB, VTI1B, YWHAZ, ARMC10, RBM14, STXBP3, ERCC6-PGBD3, H2AC6, NXT1, H2AC15, VCL, TFRC, DICER1, OTOP1, GLE1, GPHRA, GGTLC1, NUP107, LIMS3, TBCC, CIRSR, RILP, CTAG1B, PNPT1, JMJD6,
PDCD6IP, EP400, CINP, ZNF730, VDAC2, PELP1, QRSL1, CWC25, DCP2, MRPL43, PIK3C3, NDUFA11, GET1, WDR48, TRMT10C, HSPA5, EIF3G, TTC4, BRI3, H2AB1, SUDS3, MAD2L2, PWP1, ZNF763, GOLT1B,
KRTAP4-11, ACO2, MRPL37, LAMTOR4, MED9, METTL16, MEIS3, PCM1, CXCL11, ZNF273, RPL37, IPO7, ANAPC11, WAPL, DUSP4, DDX6, NOAZFP, SMS, ATP5PB, PYURF, GTF2H4, INTS14, CHTOP, SVBP, CHMP3,
MRPS11, SLC35B1, DLG5, PI4KA, PGK1, THAP11, XPO5, RTF1, DPY19L4, PRAMEF22, CMTR1, OPA1, ATP23, POLR1D, SFSWAP, ZNHIT3, ORC3, HSPA8, KMT5A, PRR13, H3-3B, TIMM13, DIDO1, CDS2, PTTG2,
BMPR1A, PIGC, LETM1, SUCLA2, DENR, ZC3H10, MRPS25, SLC39A10, YY1, REV3L, MRPS33, MRPS34, ZNF706, ZNF729, CASTOR3P, HSF1, ZNHIT1, NDUFB10, SPTLC1, HIKESHI, USP12, RTRAF, KPNA4, VPS35, PRB1,
PINX1, EEF2KMT, CDIPT, CNOT9, BRD8, DDX1, CENPQ, BRD2, COX6B1, TUBB8, RASA4, PPIA, DMRTC1, CRTC2, POC1B, CIT, DUXA, PDE6H, GLRX3, PTP4A1, SLC9B1, PGD, ATP5MGL, DPY19L2, RPP40,
RABL2A, G3BP1, PPP4R2, RUMY4, CNOT2, LIMS1, ZNF91, UBE2C, STT3A, FERMT2, HIGD2A, EMC7, BET1, ILF2, STK3, DEPDC1, ALG13, EXOC5, STIL, RARS2, EIF4H, KRTAP5-5, H3-5, METTL14, MAFG,
COMMD3, EFCAB3, EXOSC1, FAM86C1P, TOMM70, MYH3, FAAP20, DNAJC8, MRPL35, PPP1R13B, GTF2IRD2B, MNAT1, WDR46, NDUFAF4, CKS2, TLN1, ISCA1, TMSB15A, CD86, KRTAP5-8, CENPO, NDUFS5, TUFM, MRPL45, IQCB1,
SIGLEC11, TMEM179B, APC, PPP1R15B, KNSTRN, PNKP, SLC25A5, LIN7C, ATP6V1F, H2AC14, NT5C3A, VCX, LIMS4, SLC25A38, UBE2Q2, MRPL17, AK4, GPR61, PQBP1, KRTAP12-4, ELAVL1, ARPP19, MRGPRX3, CYCS, FNTB,
ZNF285, FOXP2, MRPL4, SFTA2, SNRNP48, EXOSC10, USP10, SLC25A26, HSPE1, MTFMT, POTEI, BNIP1, RNF145, FBLIM1, RDM1, ZNF85, BRCA1, GCSH, H2BC5, C3orf38, RWDD4, MRPS9, CUL3, PTPN1, RCN1,
TBL1XR1, CDAN1, SHLD2, ZNF407, MIX23, MRPS6, VPS45, CSTF1, RBM33, RRP1, USP1, DHFR, RAD51D, KDM2A, BCAP29, PPP4C, SLX4, DDX55, SNRPC, H3C1, CCDC93, CENPP, ZNF492, KIFBP, PTPN23,
AK2, RHOT1, HGF, KRT12, DRD5, TNPO1, MRPL28, H2AC12, DLST, PDSS1, ATP5PD, H2BC8, ZCCHC24, MED8, HCFC1R1, FLII, FBXO42, MRPL32, PSMF1, NOLC1, FAM91A1, FANCM, ATP5MF, SARNP, CCAR1,
ZC3H13, H2AC4, NFRKB, TARDBP, CYFIP1, PIGY, HYOU1, PYROXD1, EGR2, ZNF780A, KTI12, EIF4G2, LGSN, CHTF8, GBP5, IMMT, ADSL, TBCE, SPRR1B, CCDC6, SOD2, PSMC2, AKTIP, ZNF98, IARS2,
UTP3, RBM28, ACSL1, MRPS16, RELL1, TMX2, UBE2V1, UQCRB, CALML6, MRPS28, STARD5, NCF1, ERVV-1, RPL22L1, MSL1, SMG6, EFL1, ZSCAN4, PELO, CBLL1, COX8A, KRT86, IDI1, NDUFS2, CNTN1,
NUP58, MTNAP1, CPSF4, TRMT11, NOL11, TOMM7, ZNF483, AKR1D1, ENHO, SNAPIN, TRIM73, FAM168A, COQ2, ANKRD36, TM2D2, H2BC13, TSEN34, DCLRE1B, KIF14, FASN, IK, NDUFAF3, AQP7, EGLN1, CXADR,
MARS2, TIMM29, RBSN, VDAC1, ZNF578, PTPN2, CCDC144NL, ARHGEF7, MRPS2, ENO1, STN1, PRDX2, CCDC112, BUB1, ZNF136, MPHOSPH6, CCDC22, ST3GAL6, MRPL38, BRWD1, DPPA3, NXF1, TDG, ZFAND5, PARP3,
EIF1AY, ATP5F1C, H2AC25, UCN, APIP, TCERG1, KRTAP19-6, FAM25A, KRT81, IMPDH2, MRPL46, MARCHF5

Screen: Cell-essential genes in A2058
Genes with a Scaled Bayesian Factor (BF) greater than 0 were identified as fitness genes (hits) for this cell line in this CRISPR screen. The modified BAGEL analysis computed gene-level BFs by the sgRNAs by averaging them instead of summing them. A 5% FDR threshold was used.
Cells: A2058 (Melanoma Cell Line)
Setup: Timecourse, 14 Days
Phenotype: cell proliferation
